Set: CRCGN015_MCF10A_48H:C18
Species: Homo sapiens
Database: Harmonizome dataset Carcinogenome Chemical Perturbation Carcinogenicity Signatures
Description: 1-nitronaphthalene 11.22 um perturbation at 48 h in MCF10A (Carcinogenome)
Set type: small molecule perturbation
Association: gene-small molecule perturbation associations by differential expression of gene following small molecule perturbation
Measurement: gene expression by L1000 assay

Increased expression (7):
E2F2, PYCR1, EIF1AY, KDM5D, TLCD3A, KDM5A, DDX3Y

Decreased expression (13):
- S100A8 (S100 calcium binding protein A8)
- NPDC1 (neural proliferation, differentiation and control 1)
- DERA (deoxyribose-phosphate aldolase)
- MAPK13 (mitogen-activated protein kinase 13)
- ATP11B (ATPase phospholipid transporting 11B (putative))
- REEP5 (receptor accessory protein 5)
- CDC20 (cell division cycle 20)
- KRT7 (keratin 7)
- ISOC1 (isochorismatase domain containing 1)
- GTPBP8 (GTP binding protein 8)
- MAN2C1 (mannosidase alpha class 2C member 1)
- ZNHIT6 (zinc finger HIT-type containing 6)
- RND3 (Rho family GTPase 3)
